Organism: Homo sapiens
Source: Enrichr library LINCS L1000 Chem Pert
Set type: genes differentially expressed after treatment with a drug or compound
Resource: https://clue.io/

Up-regulated or higher (132):
- ETV2 (ETS variant transcription factor 2)
- MTMR7 (myotubularin related protein 7)
- GNAT1 (G protein subunit alpha transducin 1)
- ITGA4 (integrin subunit alpha 4)
- PPARG (peroxisome proliferator activated receptor gamma)
- DCAF11 (DDB1 and CUL4 associated factor 11)
- GTF2H3 (general transcription factor IIH subunit 3)
- TRAPPC3 (trafficking protein particle complex subunit 3)
- ARID4B (AT-rich interaction domain 4B)
- DPYSL4 (dihydropyrimidinase like 4)
- GRID2 (glutamate ionotropic receptor delta type subunit 2)
- KIF5C (kinesin family member 5C)
- DPT (dermatopontin)
- CRYGB (crystallin gamma B)
- ALDH3A2 (aldehyde dehydrogenase 3 family member A2)
- BIRC2 (baculoviral IAP repeat containing 2)
- CCDC106 (coiled-coil domain containing 106)
- EMC7 (ER membrane protein complex subunit 7)
- NFKBIB (NFKB inhibitor beta)
- HSD17B11 (hydroxysteroid 17-beta dehydrogenase 11)
- DBH (dopamine beta-hydroxylase)
- EZH1 (enhancer of zeste 1 polycomb repressive complex 2 subunit)
- CYP1A2 (cytochrome P450 family 1 subfamily A member 2)
- GREM2 (gremlin 2, DAN family BMP antagonist)
- CCT2 (chaperonin containing TCP1 subunit 2)
- GTSE1 (G2 and S-phase expressed 1)
- DCAF10 (DDB1 and CUL4 associated factor 10)
- UNC93B1 (unc-93B1 regulator of TLR signaling)
- GRN (granulin precursor)
- C5 (complement C5)
- APOOL (apolipoprotein O like)
- APBA3 (amyloid beta precursor protein binding family A member 3)
- ELAVL1 (ELAV like RNA binding protein 1)
- PTMA (prothymosin alpha)
- PTK2B (protein tyrosine kinase 2 beta)
- FLJ42627 (uncharacterized LOC645644)
- BAP1 (BRCA1 associated deubiquitinase 1)
- COL8A2 (collagen type VIII alpha 2 chain)
- CRCP (CGRP receptor component)
- ACTG1 (actin gamma 1)
- ATP5PD (ATP synthase peripheral stalk subunit d)
- ASRGL1 (asparaginase and isoaspartyl peptidase 1)
- AKT1 (AKT serine/threonine kinase 1)
- CEP76 (centrosomal protein 76)
- NOSIP (nitric oxide synthase interacting protein)
- PRKAG2 (protein kinase AMP-activated non-catalytic subunit gamma 2)
- APOE (apolipoprotein E)
- SLC27A3 (solute carrier family 27 member 3)
- C2CD5 (C2 calcium dependent domain containing 5)
- SKP1 (S-phase kinase associated protein 1)
- H3C3 (H3 clustered histone 3)
- MAP2K2 (mitogen-activated protein kinase kinase 2)
- CPD (carboxypeptidase D)
- VWA7 (von Willebrand factor A domain containing 7)
- CD55 (CD55 molecule (Cromer blood group))
- CYP2W1 (cytochrome P450 family 2 subfamily W member 1)
- KAT8 (lysine acetyltransferase 8)
- EIF3M (eukaryotic translation initiation factor 3 subunit M)
- CCL25 (C-C motif chemokine ligand 25)
- RGS9 (regulator of G protein signaling 9)
- ABCA4 (ATP binding cassette subfamily A member 4)
- KIF2C (kinesin family member 2C)
- MEIS3P1 (Meis homeobox 3 pseudogene 1)
- CENPS (centromere protein S)
- CPA4 (carboxypeptidase A4)
- EI24 (EI24 autophagy associated transmembrane protein)
- CDHR1 (cadherin related family member 1)
- GALE (UDP-galactose-4-epimerase)
- STAMBP (STAM binding protein)
- ATP11A (ATPase phospholipid transporting 11A)
- GADD45B (growth arrest and DNA damage inducible beta)
- DYNC2LI1 (dynein cytoplasmic 2 light intermediate chain 1)
- PLCE1 (phospholipase C epsilon 1)
- CDKN2D (cyclin dependent kinase inhibitor 2D)
- UBQLN2 (ubiquilin 2)
- ERLIN1 (ER lipid raft associated 1)
- BCR (BCR activator of RhoGEF and GTPase)
- DAPK1 (death associated protein kinase 1)
- CROCC (ciliary rootlet coiled-coil, rootletin)
- SIGLEC8 (sialic acid binding Ig like lectin 8)
- CBLL1 (Cbl proto-oncogene like 1)
- TRIM13 (tripartite motif containing 13)
- GHR (growth hormone receptor)
- ARHGAP28 (Rho GTPase activating protein 28)
- MAIP1 (matrix AAA peptidase interacting protein 1)
- EMX1 (empty spiracles homeobox 1)
- POLE2 (DNA polymerase epsilon 2, accessory subunit)
- IGF1R (insulin like growth factor 1 receptor)
- ASAP2 (ArfGAP with SH3 domain, ankyrin repeat and PH domain 2)
- PHKB (phosphorylase kinase regulatory subunit beta)
- DRD2 (dopamine receptor D2)
- ADCY2 (adenylate cyclase 2)
- MNAT1 (MNAT1 component of CDK activating kinase)
- EPOR (erythropoietin receptor)
- SYK (spleen associated tyrosine kinase)
- ANP32A (acidic nuclear phosphoprotein 32 family member A)
- ALDH1L1 (aldehyde dehydrogenase 1 family member L1)
- GK (glycerol kinase)
- CD40 (CD40 molecule)
- MVB12B (multivesicular body subunit 12B)
- FADS1 (fatty acid desaturase 1)
- CYP2J2 (cytochrome P450 family 2 subfamily J member 2)
- RRP8 (ribosomal RNA processing 8)
- KCNK5 (potassium two pore domain channel subfamily K member 5)
- PRY (PTPN13 like Y-linked)
- COX16 (cytochrome c oxidase assembly factor COX16)
- NBR1 (NBR1 autophagy cargo receptor)
- MAPRE3 (microtubule associated protein RP/EB family member 3)
- AKR1C2 (aldo-keto reductase family 1 member C2)
- BCL2L14 (BCL2 like 14)
- NUBP2 (NUBP iron-sulfur cluster assembly factor 2, cytosolic)
- CH25H (cholesterol 25-hydroxylase)
- PCDH7 (protocadherin 7)
- GRSF1 (G-rich RNA sequence binding factor 1)
- CRY2 (cryptochrome circadian regulator 2)
- NCR3 (natural cytotoxicity triggering receptor 3)
- DNMT3L (DNA methyltransferase 3 like)
- ACSF2 (acyl-CoA synthetase family member 2)
- ADH5 (alcohol dehydrogenase 5 (class III), chi polypeptide)
- PRDM16 (PR/SET domain 16)
- FOXRED2 (FAD dependent oxidoreductase domain containing 2)
- CCND1 (cyclin D1)
- CDH3 (cadherin 3)
- RBM15B (RNA binding motif protein 15B)
- JPT2 (Jupiter microtubule associated homolog 2)
- PAX4 (paired box 4)
- TANK (TRAF family member associated NFKB activator)
- ATXN10 (ataxin 10)
- FBXO9 (F-box protein 9)
- SNCA (synuclein alpha)
- JUN (Jun proto-oncogene, AP-1 transcription factor subunit)
- CHRNA9 (cholinergic receptor nicotinic alpha 9 subunit)

Down-regulated or lower (78):
ACTB, ACTR5, AMBN, AMD1, ARHGAP33, ARL1, ATG4B, ATP5MJ, BCL2L1, BMP1, CAPRIN1, CASK, CDC16, CDC5L, CENPC, CES3, CHRNA4, CIT, CLDN11, CLEC7A, CNOT2, CNOT4, COL4A3, COPB2, COX5B,
CPNE6, CPOX, CRYBB1, CTNNA2, CYP2A7, DBN1, DDX3X, DEGS1, DHFR, DPP6, DTNB, EED, EIF5A, EML3, FN1, FXYD3, GABBR1, GFRA2, GNAS, GPX7, GUCY1A2, H2AC4, H2AC6, HADHA, HBB,
HLA-DMA, HSPH1, IGFBP6, IKBKE, ITGB5, KIFBP, LINC01565, LYRM1, MAPKAPK2, MBTPS1, NCK2, NRCAM, OXCT1, PEX11A, PLPP1, PTK2, PTPRC, PVALB, PVR, RECK, SMIM2, STAT5B, STK25, TGFBR2, TNIP1,
UBE2L6, UBE3B, ZDHHC6

Set: CPC006 PC3 24H-BRD-K19295594-11.1
